# NOCT

Organism: Homo sapiens
Source: CM4AI KOLF21J CRISPRi Gene Perturbation Atlas, Harmonizome

Up-regulated genes (284):
KLHL1, TIGD6, KLF4, LMOD3, CEACAM16, CASR, POP4, CFAP73, SGO2, TBKBP1, SIX3, FNDC5, ALDOB, GRIN3A, FADS6, GJA3, ZNF441, ZNF211, CDC20B, DQX1, TGM4, KCNE1, HSP90AB1, TMEM278, KIF19,
ZNF587, MUC13, OR2A12, GAL3ST2, KDR, FTL, NOL3, EXOC3L4, PIGO, CHIA, DERPC, GFAP, SRSF9, LRRC72, PRSS21, SNX31, NEMP1, INSIG1, OR11H4, WDR93, GJC2, ENTHD1, PIH1D2, CSRP3, EVPL,
COL4A4, ZNF16, NUTM2A, ARHGEF2, RGS11, GMPPB, GPR68, PSD2, EIF4A3, SERPINB4, UTS2R, FBLN1, RPS19, TYK2, UNC93A, EBF2, SLC22A23, SP6, APOH, CTXN2, TNFRSF13B, MYO1G, TDO2, GLOD5, MAGIX,
PIR, EXOC3L1, IL17RD, HTR3E, TNNI2, LAMP5, VPS36, C7orf33, TNNI1, C11orf16, TSPAN14, IL12RB1, GRXCR2, GPR160, GATA4, DMRTC1B, ERICH5, VAMP7, TRAM1, SLC51B, PRRT4, LMNTD1, TACR2, LSM1, ZNF766,
TMEM45B, KCNK12, PLA2G4D, ST6GALNAC1, THRSP, FMO1, POM121L2, AP5S1, RASL11B, MRC1, FAM181B, GABRA1, SMIM41, SETSIP, PSAP, COL8A2, IDO2, LRRD1, MOBP, SPATA9, NPRL3, CLPSL1, GJD3, MYOC, NEK2,
TAS2R1, ZNF546, DXO, NUDT16L1, RGPD3, RPP21, JAKMIP1, TMPRSS4, NPC2, MFN2, LRRK2, BRDT, CSDC2, IL16, CD8B2, ZHX2, DNAJC5G, UBA7, MYH4, SDR9C7, PADI4, VCX3A, KNL1, TAL2, RCSD1,
KLHL41, RIMBP2, WFDC1, SCT, SECISBP2L, IFNGR1, MPIG6B, CDC14B, INTS11, TTLL2, EFCAB9, CEP295NL, GSTM5, CRYBB3, ZNF582, PROKR1, RASSF10, OTOL1, OLIG1, ITK, AIPL1, PRPH, DBX2, APOL6, USP38,
DDC, PPIG, TMEM163, SCN2B, NME4, SPATA46, TPPP2, KCNH3, RAN, USP26, GALNTL5, TCAF2, H3C13, GRIN1, PDE7B, SLC10A5, PTH1R, TBPL2, GCNT3, BTNL8, TMIGD3, CLCNKA, B3GNT8, PCDHGA1, KREMEN2,
CD300A, FYRD1, APBB3, RFPL2, PRKAR2B, KCTD4, RSPH3, DPP8, OOSP1, CNGB3, MYF6, OR4D9, MYMK, PTPRQ, COL6A2, DLK1, TMEM255A, PEAR1, VTCN1, PLGLB1, MAP6, CCDC15, CNTN3, GPR62, SLX1A,
SPX, MALRD1, SLC25A18, HAO2, UTS2B, DNAJB7, ALG5, AKNAD1, NME2, TYR, HSD17B8, ITGA2B, DCST1, STK16, WDFY4, SPINK9, COL12A1, GK, TGM6, BTG1, MCM3AP, HES2, JMJD6, RNF148, AARD,
LRRC56, GRHL3, IBSP, EOLA1, MRPS25, TMPRSS7, CRHBP, LCN12, CCP110, SIGLEC9, MARCHF9, IRAG2, STRIT1, TACSTD2, RHOXF1, NTN5, AIFM3, SERPINA11, KCNK4, GPD1, CATSPER4, ROM1, GPR183, MYH13, H2BC1,
BMP3, PALD1, OR14A2, MPP4, PP2D1, ARHGDIB, EDDM3A, CTSD, SPEGNB
